GSE225982_2_v_0_ezetimibe_human
Homo sapiens, Harmonizome dataset RummaGEO Drug Perturbation Signatures

primary lung fibroblast positive control biol rep tgfî²1 + / ezetimibe vs primary lung fibroblast ezetimibe treated biol rep tgfî²1 + / (RummaGEO, )

Study: GSE225982
Link: https://rummageo.com/term-search?q=GSE225982
Set type: drug perturbation
Association: gene-drug perturbation associations by differential expression of gene following drug perturbation
Measurement: gene expression by RNA-seq

Increased expression (1197):
MYEF2, VAT1, MAPK13, CRYM, SSR1, RCBTB1, KCTD18, CTSA, USP22, MAPKAPK3, ARFGAP3, NFE2L2, ADAMTS1, BRD3OS, SLC25A38, UHMK1, CYP4V2, SLC25A5, XPOT, ASAH1, GET3, CDCP1, APCDD1L, RGL2, RAD23A,
BTN3A1, RPGR, ARF1, JOSD1, LMAN2, NCK2, DNAJB11, GINM1, TBC1D5, NUDT4, ITGA2, KLHDC2, NFE2L1, PGPEP1, TIMMDC1, RPS20, PIGY, ACAP2, CALR, AKR1C2, GOLGA4, NCF2, EIF3D, TRIM37, WDR19,
CAPN2, USP36, FKBP2, HMGA1, UBE2Z, NR1D1, TMEM50B, ITPR3, RCAN2, PTPRB, SSR3, EEF1D, SLC23A1, UBXN1, CDK17, ATG13, SRGAP1, KIZ, BLTP1, PCNX2, CISD2, DNAL4, ACSL1, RPL23, MT1E,
TEX10, HS1BP3, PAPPA2, AMZ2, IVD, TTC14, ZNF277, GCC1, EDA2R, HUWE1, BNC1, RPL19, VEGFC, DMGDH, RPS8, PNPLA6, HEATR5A, HOMER2, PDE4DIP, RPL7, CLCN3, ENTPD4, AKR1B1, ARMCX1, DDOST,
ABR, MTSS1, CTNS, PTER, PLEKHF1, SND1, PPP1R15A, N4BP2, SLC35D2, HSD17B4, RPS15A, AAMP, TRIM2, PRKCSH, EEF1G, ZNF581, TRIM44, ATP6V1E1, RSL1D1, ANGPTL2, WFS1, LGALS3, TRMT112, HSPA9, SLC25A6,
PDK2, RAB7A, OCIAD1, IER3, DUSP5, GNA13, TMEM205, SLC30A5, SATB1, ARCN1, IFNGR1, NT5DC2, RPL17-C18orf32, GALNT15, WIPI1, CHPF, DNAJC1, RNF170, SMIM14, PTK2, ARMC9, STARD7, BRWD1, MAP2K2, USF2,
FMN1, SLC35B1, PKN1, DYNC2H1, RAPGEF1, IMPACT, ZCCHC14, TMEM209, MIB2, ATP1A2, NT5E, DNAJC10, SLC35E2B, GOLM2, DDIT4L, PTPN11, KHNYN, LDAF1, COQ8A, WASF3, CCPG1, KCNE4, SLC9A1, TCEAL8, SLC38A1,
CDK4, MPZ, TOMM20, SLC17A5, LYSMD3, ATF3, LRRC8C, WBP2, FBXL17, HTR7, EGFR, ADAM17, LAMP2, RAB3IP, PTPRK, RPL13A, ECPAS, RASGRF2, GCLM, SMCR8, TM9SF2, PFN2, CERS2, SVIL, METTL9,
ABHD2, SPRY4, RPL30, ZNF770, UNC5B, ARHGAP35, ANKS6, GTPBP2, RPL28, ACD, YBX3, SPART, TEX264, HSPA5, COG6, PARM1, PURA, CTDSP2, GSAP, COPG1, F2R, IRS2, POGLUT1, CDH13, SSR2,
SFXN4, GMPPB, BPNT2, HYOU1, VTI1B, WDR45, LRP12, PHLDA1, PPP1R26, DCAF13, ZBTB44, SLC25A21, NOMO2, HTATIP2, IDH1, CTSL, DPY19L3, EIF1AX, TXNDC11, WIPI2, ANXA7, ALDH1A3, RBM15B, ATP2B1, EIF3L,
EEF2, R3HDM2, DNAJC16, IARS1, GPR108, POPDC3, EXOC4, NIBAN1, ZCCHC7, FNIP1, SLC12A6, EIF3E, MPST, ATP6V0A2, PCDH1, ZNF740, RPS27L, ZNF358, CCDC149, SLC38A7, SPOPL, SERINC5, CHMP1B, NACA, TNFRSF10B,
LTA4H, FBXO25, KDM1B, SRXN1, ABCA1, NSMAF, CCND1, RPL7A, GRAMD1A, RPL6, SLC35F5, TCEA3, MFF, CEP120, SECISBP2, GMCL1, FBXO32, ITPKA, PTX3, BIN1, RNF44, AP3D1, QSOX2, NDRG1, VPS39,
ALG11, SEC22B, VWA8, CD44, EIF3G, SLC2A10, MTURN, CLPTM1, GK, RACK1, EPOR, FBXO33, SEC63, MAP4K4, CEP70, XYLB, UTP25, XPC, MMP14, ST13, SYNGR2, TGFBRAP1, SNX2, PRDX1, TMED2,
MIS12, CLDN1, DIRAS1, AAK1, LURAP1L, MMP15, PREB, RPL26, WDR31, TRAM1, AVPI1, TM9SF1, IDS, SLC49A4, ANKRD10, MYG1, JCAD, SLC35A5, WASHC5, HECA, SPSB2, DDIT3, RPS18, ASXL2, GLCE,
ULK1, PRKX, KCNH8, BET1, ST6GALNAC4, MAN2A1, MGLL, NPAS2, KRTCAP2, EXOC2, RUSF1, PLIN2, PELI2, CHPT1, RMND5A, TAX1BP1, ABHD6, PTPRG, TOM1, TXNRD1, RER1, SRP72, RPS12, TMEM263, AP1AR,
STT3B, PREPL, SOX12, RAB13, VCP, BAG6, MLEC, PALM2AKAP2, RPS16, RPL23A, KIAA1671, HEXA, EPAS1, VPS13C, PABPC4, ISCU, TRAPPC3, TSC22D1, TSPAN5, PCMTD1, C8orf82, SQSTM1, C9orf72, CLIP1, KMT2A,
NRP1, MARCHF8, PDIA6, HEBP1, RGS17, PYURF, RAB5A, SYF2, SLC38A6, RPL21, HAPSTR1, TSLP, PSMB7, APBA1, ARL4C, ABHD5, AKAP17A, ST3GAL1, RPL22, B9D1, TFPI, EFR3A, RNF185, ATP2A3, CTSD,
RPL36AL, SGTB, QARS1, CERK, SLC3A2, RPS19, CRELD2, OSGIN1, MTDH, GSR, SEC11C, SEC23B, FTH1, ABLIM3, HS2ST1, MCFD2, LEPROTL1, BICRAL, GAPVD1, SF3B5, NR1D2, DDX3X, TLR4, GRN, SERPINE1,
TP53INP1, BTG1, APEX1, RALA, ZNF146, NAT8, USP40, TMEM38B, RPL35A, MAFF, SUCO, PAPPA, OSGIN2, KIF3A, CORO2B, ADAMTS5, PPARA, SSU72, ARHGAP32, ZBTB41, GLG1, OCIAD2, ARMCX3, DPH5, SYT7,
DCBLD2, ATM, FAM114A1, RCAN1, FAM91A1, UBE4B, AIFM2, SEC61A1, MALL, HSPH1, SLC25A37, CMKLR2, RBL2, HMOX1, ADIPOR1, KIF13B, CNIH1, HIPK2, THBD, P4HB, CRTAP, KLHDC7B, PHYH, CLN3, NIPAL3,
APP, CANX, CFAP97, TMEM127, CLCN7, LACC1, RLIG1, UBN2, EEF1A1, DYRK3, TNS3, HDLBP, SPRYD3, SYPL1, TMX4, SLC6A6, FOXRED2, EXOC6B, NAA30, ANKRD22, XIAP, GIGYF2, GOLT1A, RTTN, EIF3F,
PHB2, GLRX, PRELID3B, PTGR1, SRPRA, NUCB2, JMY, AARS1, INTS10, DDRGK1, F2RL2, LRRC1, LRRC20, CLCC1, RPS27, XPR1, HECW2, KLC3, SYVN1, GID4, GOLPH3L, PRDX4, SAMD4B, PAPOLA, RPL8,
FBXO30, WASHC2A, ANTXR2, MMD, ABCA13, EDEM3, HMGA2, STT3A, CSDE1, TMBIM6, PPIL6, PPIB, NBR1, KCNK1, YIPF4, FAM110B, ABTB1, CEP170, ANO10, RPS4Y1, GNS, RPS11, SDCCAG8, NQO2, MOGAT2,
SNX9, TGFBR3, TRIM16, CD164, GREM1, LAPTM4A, OS9, BMP2K, PELO, COG3, NUBPL, ATP8B2, FKBP11, RNF103, TCF21, ARHGAP12, EPB41, FYRD1, TMEM200A, ESM1, HID1, CHPF2, RPS3A, MAP1LC3B, CFAP73,
ALG2, CARNMT1, DOLK, GDAP2, NBAS, ETV1, GALNT12, POLI, ARIH2, HAS2, TP53BP1, GSDME, PTGFR, TNXB, VPS26A, SEPHS2, EDEM1, YPEL3, SAP30L, VPS33A, FXR1, IDH3A, UCHL1, ZNF521, ZMAT3,
MLXIP, MKRN1, PCMTD2, SEL1L, USP3, FAM3C, SLC22A15, TIPE3, GOLGA3, RAD17, FGF13, SPCS2, FLRT2, UBE2J1, MPG, RNF11, NAV2, PPP1R11, PPY, GHITM, RPS6KA2, KDSR, CSNK1E, TBX3, SLC20A1,
PARG, LTBR, RASSF8, SYNGAP1, NTSR1, GDNF, VPS26C, SLC35F6, CBR1, MAGI2, DSCAM, GDF15, GLMP, RPL11, ZFPL1, CFAP20DC, RPS3, OXA1L, KLHL24, THEM6, LTAP1, SLC52A2, HDAC5, ERO1B, HLCS,
SLC31A1, TMEM243, SMPDL3A, PDIA4, TPCN1, HINT1, RPL15, RPS5, HSDL1, LPAR1, ZNF37A, BCAP31, CUX1, GALC, EGFL7, URI1, AKR1B10, FDXR, SASH1, PHF1, CD9, NOP53, MANBA, GSTO1, MAGT1,
GNL3, FICD, EEF1B2, FAM180A, MYDGF, UBE2H, LARP1B, SERP1, GPNMB, RNF141, TSPYL2, LPCAT1, LAMP3, RPS23, RNASE4, AKR1C1, CDPF1, MAP3K5, RNF13, MSTO1, UBL4A, RHBDF1, AHI1, RPL27A, TTC4,
SLC50A1, STX5, E2F7, GEMIN8, DAD1, RBBP4, NIPA1, JKAMP, STK11, SEC11A, ZNF367, SOCS4, UBE4A, PRNP, MTMR4, PACC1, MMP10, SLC6A15, LYRM7, ERLEC1, ERRFI1, MDM2, RNASEK, RPN1, BEX4,
CDK19, ELP2, DDB1, SMOC1, SIX4, SUPV3L1, TMED7, SNX19, KDELR1, CEP20, SLFN11, ZNF664, GYPC, METRNL, KLF4, LPXN, FIBIN, GABPB2, GIGYF1, ARHGEF12, CYBRD1, MAT2A, MACO1, MXD4, DPAGT1,
GANAB, SFTPA2, KDELR2, PRMT5, SNX8, PCNX4, TOB1, ERN1, TMEM214, WDR81, NPM1, FAM20B, MOSPD1, CLIP2, CPEB1, C8orf88, PGM3, ARHGAP18, ORAI2, BMF, YPEL2, IQCE, FBXW2, EYA4, PABPC1,
MARF1, HM13, IDE, SDCBP, CLIC6, TMEM167A, SPRY2, GOLGB1, GMPPA, DYM, EDEM2, RNF10, ASPH, GOLGA8B, SLC35B3, UFM1, THUMPD1, RCN3, NXPE3, BMP2, YIPF6, AFDN, CASP4, BHLHA15, TBC1D15,
ZNF558, ZBTB40, SARAF, DCUN1D1, CYB561, GOLT1B, PIP4P2, SEC62, KIF3B, COPZ1, GRB10, DZIP1, RPL29, HIVEP1, DERL2, UBALD2, AMPD3, STK4, ATP6V1B2, PCM1, DHRS7, UBIAD1, IL6, HSPA13, ARAF,
RPN2, LY96, TK2, SLC39A14, CD63, KMT2D, COX7A2L, MXD1, GIT1, KCNJ15, RANBP9, OLAH, UBN1, STOM, PDCD4, ATF6B, IL6ST, CREG1, ATF6, FKBP4, LRRC58, MKNK2, CREBRF, YIPF3, AGO2,
ATP6V0B, MOCOS, DNAJB12, ERAP1, CD55, CSGALNACT2, GPR107, EIF3A, TRAF3, ITPR1, CDK2AP2, MIGA1, RDH14, NBPF11, NAMPT, DUSP6, NELFE, TTC3, SLC7A11, TMED3, RPLP0, SRPRB, FXYD5, RSAD1, GBA1,
TCEA1, CSNK2A2, NUDT4B, TPT1, PRPSAP1, VIM, SLFN5, PNPLA8, TUSC2, TKT, NEK9, ALKBH7, GFPT1, NUDT9, IPO7, HACE1, MIB1, ATP6V1A, MT2A, SPIRE1, SPG21, WASHC2C, OSTC, STXBP5, TULP3,
GCLC, LMAN1, JAK1, SCG5, PCDHB11, NLRP4, TMEM181, TMEM158, KLF13, MBTPS1, DDR2, RGS20, RAB43, HSPD1, TMED10, CPEB4, BCL2L1, IFT27, TTC12, KLF3, DHX40, DDX46, CALU, PDIA3, PTGS2,
BCHE, POLR1D, VEGFB, GPR176, ASB1, TENT5C, STEAP3, CNBP, CYSTM1, ZFAND5, ATP6V1C1, COL15A1, SLC26A2, BLOC1S6, TRAK2, AKNA, EIF4B, IGF2R, GOSR2, KITLG, GPANK1, ZC3H12C, RRM2B, EPHX1, MYO5A,
PLPP5, ITM2C, PAQR3, CANT1, NSA2, SPATA18, NQO1, CADPS2, TBL2, MAFG, ARHGAP26, CEBPB, SYNE3, UBB, DERL1, TMEM131, IFT38, LACTB2, GORASP2, TMEM230, HECTD1, WDR17, BEX2, MANF, MMP1,
PLA2G12A, BSDC1, ATP9A, PAMR1, TCEAL9, TXN2, CDYL2, SENP6, NUS1, LPIN2, RPL37, MPV17L2, PIKFYVE, RPL12, STK24, TMEM208, SLC36A4, PHEX, EVA1B, RPS6, SDF2L1, PTPRM, ARFIP2, TRIB3, C1GALT1,
RHOQ, PNPLA2, THAP5, CMTR2, PPTC7, MGST1, SLC13A3, SURF4, ELMOD1, FLYWCH1, VEPH1, RB1CC1, CFAP298, SLC37A3, G3BP2, TGIF1, RPL31, NADK2, CLPTM1L, EFL1, VPS11, OAF, MIA3, AKAP12, SCAMP3,
DNAJC3, RFX2, SLC39A6, PANX2, SLC9D1, LYST, BAX, MAPK6, VWA5A, SAT2, STIM1, F2RL1, COG5, PODXL, STAM2, USP53, CNNM3, USP34, LEMD2, EIF3M, MXI1, TYW1, LARP6, SPCS3, ATF4,
NINJ1, ADGRL4, TMEM179B, PNRC1, NEBL, JTB, PBRM1, RTN3, ALG1, ARMCX6, ALPK1, BPGM, CCNG1, IBTK, RPS25, MAGEH1, GABARAPL1, GBE1, PTAR1, AMDHD2, SH3KBP1, RRAGC, SELENOS, LARP1, CNRIP1,
CDK13, UGGT1, REV3L, RNF6, CFAP36, CCNI, ABHD4, CLIP4, HMBOX1, BRPF3, MTX3, NEK4, TPBG, SPX, ARL8B, NAA50, GABARAP, ULK2, SHC1, BET1L, TXNDC15, ARFGEF2, NPC2, RPS10, ITPRID2,
RCN1, OSER1, SETD7, KLF11, MFHAS1, RPL5, CNOT11, EIF2A, FBXW10B, ELMOD2, CPT1A, RPL4, HKDC1, UGCG, RNF4, FCGBP, EIF3H, SSH1, COPA, RPS13, RPL14, MAF1, USO1, RPL18, BCAS3,
RBPJ, PRDM16, HERPUD1, GMNN, MCOLN1, RTN4, EIF1, HBP1, RETREG2, ERLIN2, PITPNM2, RNF187, PERP, EML2, YPEL5, ZMYND11, ANKHD1, PIR, MROH1, SGCG, LYPLAL1, RND3, EMC2, RSL24D1, NUMB,
LZTFL1, CIZ1, SSR4, TPRG1L, KIF27, TMED5, MCUR1, OSTM1, DNAJB9, TVP23B, FLCN, RPL3, SLC33A1, HSD17B11, XRN2, GOLGA2, TTLL7, FOSL1, HSPA8, STX3, UBE2D3, ANPEP

Decreased expression (1585):
GALNT17, YWHAB, SERINC2, ZEB1, CRISPLD2, IFIT3, MECOM, NUP188, HMMR, CSRNP1, LGMN, LRCH2, HJURP, RSPRY1, MED15, TIAM1, KRT80, RSAD2, INTU, ADH5, MYCBP2, CDKN2A, IL11RA, PLAGL1, SSC5D,
KLF6, CMPK2, FBLN1, ACTC1, JPT1, PLXDC2, RNF213, DNM1, LPP, KIF26B, RNF217, C1S, TMEM244, CKAP4, THBS1, PKD1, SREBF1, ESPL1, LRIG3, MDH2, AFAP1, AACS, OAS3, MCU, ADPRS,
ATP1B1, LIPG, DNMT1, NHERF2, DNAJA1, IL21R, RECK, LANCL2, MDFI, IFITM3, RAB20, LRRC17, KIAA1755, PHACTR4, FBLN5, WDR47, CNN1, ZNF512B, PGM5, FKBP9, COL27A1, ANKRD13A, PTN, RAB3GAP1, MAST2,
BMPR2, KIF4A, PPA1, SH3RF2, MEGF6, CFLAR, TGFB2, BUB1, DLC1, FSCN1, ZC3HAV1, MRTFA, GLS2, PAPSS1, ARHGAP33, VCL, SRSF2, PARP14, GARS1, PDLIM4, ENY2, HACD1, KLF7, MAML1, SLC2A6,
TLN1, ILDR2, OXCT1, SRSF3, PI16, CXXC5, PCDH9, ANKRD52, CELSR1, RNF152, SLC16A4, CRIM1, TRIO, NT5DC3, GLIS2, ZHX3, SLC29A1, IFI30, SP100, PPP3CA, XAF1, NRG1, STAT3, LOXL1, ABTB2,
IFITM1, SLC25A25, CLIC4, SERPINB6, RBPMS, FKBP8, CALHM5, PNPT1, AHCYL1, ANXA1, SPOCD1, MKI67, TENT5A, STK38, LY6E, ITGA5, MVD, COL5A3, GNG2, TNFRSF11B, MAOB, APOBEC3B, MYH9, KIF18B, HLA-F,
IRAG1, NECTIN2, SYNC, GBP1, SLC16A3, NXN, TNFSF13B, BZW2, CSPG4, MFSD12, MVK, PMEPA1, EXT1, C14orf132, TAGLN2, SUB1, ZNF827, CCDC85C, ELOVL1, NCAPG2, HERC5, C1orf198, MICALL2, APLN, MYADM,
LUZP1, CACNA2D1, SERAC1, ROBO1, PPME1, SHFL, HSPA2, SQLE, DBI, OAS1, CIP2A, CCNF, SPTAN1, HMGB1, FBXL22, CKB, STAT5B, PLEKHA4, NLGN2, CNTNAP1, COL16A1, PRDX5, ANXA3, PICALM, KCTD9,
DCBLD1, GEN1, PLPP3, MTR, PPP1R3C, FNDC3B, CADM1, RIC1, DDAH1, IDH2, MEST, SORBS3, SAE1, GATA6, HNRNPDL, PAQR4, SLC4A4, FURIN, IPO9, SREBF2, PSAT1, DARS1, JAG1, PDGFRB, TMEM237,
BAALC, PFN1, FILIP1L, RHOB, LEFTY2, KANK1, SPTLC2, BASP1, ITGA3, KLHDC3, GYS1, SBDS, LMNB1, TNS1, CDCA3, MINDY4, ARVCF, APOL1, EGR2, LRIG1, ACACA, CDH11, HBEGF, STX12, HIVEP3,
SLC7A5, GALNT10, COL3A1, WARS1, FGF7, UNC13D, ACOT7, LGR4, RAD54B, RBFOX2, LPCAT2, COL6A3, DTL, RBBP7, SECTM1, NAP1L3, CHSY1, STBD1, ASXL1, YWHAH, B4GALT1, CLSPN, SEPTIN6, RNASE1, SYTL5,
EDIL3, THBS2, MALT1, PTPN13, DIAPH1, IQGAP1, SCUBE3, AKT1, FGF11, MPP2, RSU1, SLC16A2, TINAGL1, SVEP1, IL4R, CLIC3, PGAM4, KCTD11, NOTCH2, BCAM, PHLDA2, PIP5K1C, SUMO2, MSRB3, ALDOC,
TFEB, CNN3, FANCI, BNIP3, KIF2C, PLN, EXOSC9, TRAM2, ENO2, LTBP1, MNMIP1, RANGAP1, PODNL1, AMZ1, LMCD1, MED14, DSTN, CCNA2, DNAJC5, CXCL10, POTEF, SGO2, PCNX1, UNC5C, DDX60L,
TLN2, PDZRN3, CDKN2C, SERBP1, ZMYM3, ADAM33, UGP2, CENPF, FDFT1, YARS1, HS3ST3B1, PLSCR1, OLFML2A, RBP1, PLK4, TUBB2B, CTNNB1, IFIT5, LMOD1, VRK2, DEGS1, MX1, FZD4, DRP2, PLEKHG2,
GNAI3, L1CAM, SEMA3C, HIC1, CENPN, LOC112694756, ARL4D, EGR3, CCDC80, MYL9, SEMA3D, RAB3B, CCL5, AK4, ECT2, FOXM1, SGCD, SCX, STC2, MICAL3, THY1, NCOR2, TLR3, TSPAN2, LDLR,
ANXA5, SEMA3A, PXDN, RASL11B, RUSC2, LRRN3, ASPN, CNTN1, PDS5B, ANGPTL1, FABP3, DHCR7, TP53INP2, IFIT1, TRAF5, PLCB4, SGO1, BCAR1, PLXNA1, UACA, PRKD1, ANKRD44, JPH2, LDHA, PARVA,
SCARB2, ROGDI, TSHZ3, RBBP8, EIF4A2, IL15, POGLUT3, PCBP4, TUBA1B, TPM4, ATP10A, GPRC5A, POLR2A, CDK6, RGS2, C1QTNF3, PLOD2, NNMT, NDUFS7, PTPRA, CENPO, AGPAT4, TEAD1, RAB15, P3H1,
KSR1, ADD1, TUFT1, MYL6, COL2A1, KLF10, FAM131B, CAPZA2, MVP, CD200, PCDH7, MXRA8, ATP2B4, ZFHX4, LGALS9, MTCH1, PIK3R3, NACAD, LAMC1, CALM3, SYNPO, TUBB6, NUAK1, CD274, QKI,
BHLHE40, ATAD2, JPT2, PCYT2, ACTN4, FRMD6, CEP55, DDHD2, FLNC, IFITM2, B3GALT2, DES, SPAG5, DPYSL3, COLGALT1, XYLT1, ACAP3, NRBP1, CHTF18, XRCC4, CABLES1, AEBP1, HECTD2, SNRPD2, VPS72,
NUF2, ADAM19, USP18, YWHAZ, COL6A2, PTGER4, DEPDC1B, ST3GAL2, PLS3, ST3GAL5, VGLL3, PLSCR4, MOXD1, GNG12, NF2, PI4K2B, CCDC88A, PTGS1, NPRL3, TEAD3, TMEM97, TET1, CENPT, SKA1, TPM2,
GLIPR2, P4HA3, SMTN, AMACR, JADE1, CYB5R3, CREB3L1, JUP, APOBEC3G, WNT5A, OLFM2, SH3PXD2A, ZNF93, GALP, ALDH1B1, ACLY, KNL1, MYBL2, IL32, RERE, EDN1, CARD10, UBR7, GLI2, NDST1,
HSPB1, C4orf33, DCHS1, MAMLD1, NES, ADAMTS10, HHIP, CACNA1C, TSC22D3, CCL2, IGFBP4, NCAPH, KDM5D, DEPDC1, NRBP2, ZNF362, PDLIM2, PTGES3L, PLCB3, C1R, SCD, NEDD4, GADD45B, EPSTI1, TSPAN9,
GBP2, IDI1, CCN2, AP2M1, RAI14, FUBP1, SH3D19, SPON2, MARCKS, TMEM87B, EVA1A, PRSS23, EHBP1L1, SSBP2, RANBP6, TCF12, RAD51AP1, ERG28, ERCC2, SLC25A3, RELL1, YBX1, DCLK2, S100A9, PDCD1LG2,
PRELP, APAF1, ARF6, OLFML2B, LIMS2, FBLN2, PKM, SEPTIN2, CASP10, CEMIP, RBM5, SMIM3, FGFR1, GNAI2, HELZ2, BICC1, SLC49A3, CD2AP, AJUBA, TUBA1C, SOAT2, PSMB9, KIF3C, ITGBL1, FKBP5,
BNIP3L, RASSF2, PSMB8, MELK, MUSK, CAVIN1, EMP1, TNFRSF1A, TSPAN18, ACTR3, MAP4, SYNE1, PMAIP1, ALDH18A1, FAM107B, PSPH, SRSF6, MFAP4, MSN, LTBP3, PAICS, ARHGAP29, PRC1, CAV1, MYD88,
SPSB1, XRCC6, SPON1, RET, ARL6IP1, GCNT1, MTCL1, DOK3, BACE1, MAP3K6, MAPRE1, LDLRAD4, FBXL7, GNAS, NCAPG, RASGRP3, PITX2, EPB41L2, DIAPH3, SAP30, GJA1, KIF14, OPTN, GALNT1, NRIP1,
CHRM2, FERMT2, SLTM, FDPS, MSMO1, SRSF7, EIF4H, DOCK2, SPTBN1, TUBB3, ANXA2, CDKN2B, AP1B1, SORT1, CAPNS1, COTL1, NME4, CDK2AP1, CDC20, BNC2, TGFB1I1, KIF20B, PROC, TTK, CRIP2,
POGLUT2, TRAFD1, UCK2, OLFML3, TMPRSS4, MBOAT2, COL22A1, PRPF40A, MYORG, SLC25A23, SC5D, ZNFX1, CTNNA1, GALNT2, WWTR1, MMAB, MEOX1, PRKCI, PXMP2, LATS2, LRP5, TRIM14, SACK1D, FAM162A, POFUT4,
IGFBP5, GPT2, DUSP12, SEC14L3, PHLDB2, ZNF503, ARPC4-TTLL3, PTGIR, FZD2, EXO1, BMP1, PLOD1, RIOK3, MPRIP, KPNA4, HSPG2, CBX5, RASSF1, EPHA4, DSE, DHX58, GPC6, COL12A1, PBX1, ITGA7,
TEP1, ENAH, GAS6, STK10, PALLD, CENPU, OAS2, FGFRL1, MICAL2, LPIN1, TRPM4, MYBL1, TBC1D9B, ZNF107, DHDDS, CXCL12, PDHB, NID1, PCOLCE, PIMREG, FGF1, EFEMP2, LAMA4, TCAF2, SYDE1,
PDCL3, POLR1A, TDRD7, ABCG1, KIF23, B2M, LNPK, PCDH18, PLCE1, TNFAIP1, NEK7, DYNLL1, PHF19, CBX1, BLTP3A, NFIX, DYNC1I2, RSRC2, GREP1, ITGAV, SH3BP4, CDK14, SPC25, ACTR2, CDCA5,
MYLK, DENND3, ARLN, TRAF1, RALB, MYOF, KDM4B, ERCC6L, SNX30, NOCT, DHFR, HR, FBN1, TPM1, ZNF395, AOPEP, CSRP2, SAMHD1, CSF1, IGF1, CD81, SKA3, LASP1, MCM4, ETV6,
PFKFB3, TCAF1, TMEM47, HAPLN1, SYNPO2, NDC80, PTGER2, CLIP3, ECM1, CDK1, MATN3, EHD2, CCNB2, CEBPD, MSRB1, HEPH, FGF14, MAML2, AHNAK, GARRE1, PDCD6IP, ITGA11, NOTCH3, EPHA2, IVNS1ABP,
SMG6, ENPP1, TRANK1, ANTXR1, ARHGAP11A, XBP1, RBMS3, HNRNPD, DPYSL2, AMOT, LZTS1, PTPRF, SGPL1, NHERF1, SELENOM, NYNRIN, AP2B1, VASP, EPHB3, ADAMTS2, CENPI, CSDC2, GNB4, KIRREL3, FN1,
RRM1, ACTN1, FST, TEX2, ALPK2, TRIM22, TNK2, PBK, C6orf132, PEAK1, ZCCHC24, SULF1, TNNC1, SCARA3, ENDOD1, KANK4, RAN, GMPR, ESCO2, MYL12B, PRRC2B, MCM8, COXFA4, PWP1, CDCA8,
NAV1, RBM25, OSBPL10, CFH, SRPX2, HSPA1A, EPPK1, FADS2, MAGED1, TRIM59, PCSK9, C5orf24, PACS1, FKBP3, ADGRG6, EXT2, SMAP2, CTIF, TARS1, KAT2B, FOXP4, FIBCD1, MATCAP1, KRT18, HDIP1,
BDNF, CDCA2, CCDC50, EMILIN1, NRXN3, MGP, FEM1B, UBE2N, CORO1C, SPDL1, HPRT1, PIK3AP1, ZDHHC17, ADAM12, LAMA5, MAP2K1, NEDD9, FAM111B, CTTNBP2, DAB2IP, MX2, ADAM9, RIGI, RTKN2, BUB1B,
CARMIL1, ANKLE2, FARP1, SLC15A3, CHN1, LPCAT3, COPZ2, P3H2, TPGS2, PAFAH1B1, CALM1, GLMN, TK1, TCF19, OXTR, NPEPPS, IL7R, PLXNA3, ITGA6, PLPPR2, CCNB1, CAPZB, ANK2, HDHD5, YEATS2,
BRIP1, PDPK1, PDE1C, GDF10, BICDL2, KDM5B, PLPP1, PLEKHO2, SHCBP1, LXN, CNN2, SYNE2, ABL1, SNAI2, CENPC, GALNT18, UHRF1, LOXL4, PODN, HCFC2, LIF, DYRK2, COL6A1, MYO9B, RAB33B,
TRIB2, NUAK2, RORA, HTRA1, ATP5F1C, SMC4, GPSM1, RCC1L, KANK2, TSPYL4, IL11, MYOCD, PLK2, EPB41L1, TNFRSF19, ECHS1, ERC2, IGFBP7, TMPO, SLC35D1, PGK1, NHSL1, COL1A1, PKNOX2, EPHB2,
ARL10, ADD3, FBLIM1, SARNP, TMEM119, RHOA, ADAMTS16, KIF11, CKAP5, CCND3, ELL2, HNRNPR, ARPC2, SUN2, DAAM2, SMARCA5, LAMC2, ATP8B1, TAPBP, MATN2, TGFB3, PDLIM1, PIGS, ISLR2, TPM3,
MYH10, UBA7, USP11, TNFAIP6, RARA, RBMS2, KARS1, RFLNB, XXYLT1, CTSC, TANC1, AMOTL2, MOSPD2, EHD1, PPFIA4, ISG15, IFI35, PEG10, PLA2G3, FAT1, UCP2, ARHGDIB, TPX2, INCENP, TGFBR1,
EGLN3, WNK4, GINS2, KPNB1, RDH11, PGRMC2, NEK2, SAMD9L, DBNL, MB21D2, AQP3, MTHFD2, CENPK, EPRS1, VCAM1, PLP2, LRRC32, ESYT2, ASNS, GSN, SRF, NXPH3, ENG, MLF2, BGN,
NREP, SDF4, XPNPEP1, RHOBTB3, S100A10, TNFSF10, SEC14L2, ACTA2, MXRA7, MN1, STIL, PPIC, SLC16A1, ZSWIM4, VLDLR, FLOT1, LUM, TOP2A, JAZF1, GDF6, COL8A1, IFNB1, SELENON, DACT1, LGALS3BP,
SAMD11, ITGB1, ZYX, SPEG, EHBP1, PYGL, RB1, MBNL1, SFRP4, PGM1, TIMP2, HARS1, NPPC, DNAJB4, CS, DNAJB6, PFKP, NLRC5, NUSAP1, PALM, MASTL, RGS4, ZWINT, COL5A1, KNTC1,
DKK1, FMNL3, SPARC, TNS2, PFKL, FAM111A, SMC1A, ZNF703, CLTB, GNB1, KIF5B, FZD7, PLAU, ARHGAP31, EFEMP1, SNTB2, LIMK2, HMGCS1, PTPRN, PLAT, RNF112, EZR, RFTN1, PRPS1L1, SDC1,
ID1, RRM2, COX20, MTHFD1, SH3BGRL3, CARHSP1, PITPNB, ARHGEF40, HMCN1, NME1, RALY, ENC1, SPOCK1, KCNK2, AGPS, NEXN, PGAP1, FANCD2, PHLDB1, CASP7, DIXDC1, CTNNAL1, SLC2A1, MYO1D, PEA15,
ACSL3, MTMR2, CLSTN1, PRRX1, ARHGDIA, MDGA1, ANXA6, FOXS1, INHBA, CACNB3, TGFBI, PLK1, SMCHD1, EIF4G1, FOSL2, SERPING1, CKAP2, FAM20C, GTSE1, FZD8, UPF1, S100A4, DDAH2, MYO1E, NUP107,
FHL2, CEMIP2, ARHGAP20, TCF7L2, MCM6, MAGED2, KCTD10, GDPD5, HNRNPL, COMP, CRABP2, CDH6, TLE5, LMNA, FSTL3, DGKI, MFAP2, APOL2, C12orf75, SKA2, STARD4, COL5A2, RAB30, CCN4, ADAMTS8,
HES4, PAWR, GALNT6, GRAMD2B, SOX9, ID3, ACTG2, STAT1, SERPINH1, RHOC, KIF15, TMEM123, LPAR4, RRBP1, APBB2, CDK2, TBC1D2B, CENPE, LMO4, SELENOW, MCM3, SPATS2L, STK38L, KDM3A, CTNNBL1,
COL8A2, FAM168A, DAPK3, IFIT2, FKBP1B, HNRNPA2B1, PLEKHA2, DPT, HSPB6, DSPP, PTGIS, GBP4, PLOD3, NUTF2, SHOC2, SLC25A1, CNTNAP3, LAP3, DCN, PTMS, ABLIM1, ZNF654, ATL1, C21orf58, TRIP13,
SCGB1D1, CYB5B, SIPA1L1, TUBB, GXYLT2, SNAI1, C5orf46, ASIC1, NPTN, TOR3A, EIF4G2, PPP2R2A, ARHGAP23, UBTD2, COL1A2, NFE2L3, COL4A1, SYNM, RNF150, ATP13A2, VAMP5, ERLN, KIF22, DDX41, NOX4,
DKK3, SERTAD4, ATG9A, CLIC1, CACNG4, PKMYT1, IGFBP3, STMN3, GOPC, RBX1, IFFO2, ENO1, ANGPT1, DHCR24, TES, SLIT3, EFNB2, PLSCR3, MEIS1, AHDC1, BIRC5, SEPTIN11, TRPV2, DACT3, TUBA1A,
SLC44A2, EVL, LIMA1, DUSP14, IQGAP3, MFGE8, CHD3, S100A11, CNOT12, TICRR, ILK, TMEM45A, TFDP1, CLU, IQCJ-SCHIP1, TRPA1, TTPAL, PML, TUBB2A, KPNA2, DMD, PRKD2, ANLN, SMARCA4, DOCK7,
TMEM62, ESYT1, PCK2, DENND2B, ELOVL6, DDX39B, KIFC1, ANAPC15, CD248, ERBB2, HMGCR, HAUS8, TP53I3, LAMA2, PLXND1, CDC42EP3, TNFAIP2, CXCL11, TMOD3, DNM1L, SAMD4A, ADGRA2, EOGT, GFRA1, LAMB1,
VOPP1, ASPM, ITSN1, GLT8D2, MMP2, SEMA7A, MCM7, SDC2, MAP3K14, WSB1, SHB, RTL8C, SIRPA, ABCA2, SCLT1, KIF20A, KRT17, PRR5L, NFASC, TRIM6-TRIM34, BOK, SEPTIN7, BST2, MARCHF4, RNF41,
CYP51A1, NUP93, SDC4, CENPV, IKBKE, CYFIP1, LMO7, MYO1B, CKAP2L, JUN, NUCKS1, ANKRD1, LSM11, CDCA4, MAP3K7CL, COL18A1, PTHLH, AZIN1, CALM2, IL18BP, CAV2, CPNE1, ASF1B, ISG20, TGOLN2,
INSIG1, TBC1D1, HAPLN3, ISLR, ITGA1, CSRP1, HERC6, SAMD9, ELFN2, ZFP36L2, GOLIM4, ZNF207, ACOX3, TACC3, ARHGAP10, WDFY1, PAG1, AGRN, EPB41L3, CTTNBP2NL, KRT19, RAD23B, CDC42EP1, STOML1, SGIP1,
SH3RF3, MYH11, TP53I11, ARHGEF17, ITGB3, PDE5A, ARID5B, OASL, F3, MOV10, KIAA2013, CTNND1, MRC2, ARSJ, PPP2R1A, STK25, PRRX2, RNF114, KRT7, UBE2C, PEDS1, PRICKLE2, PRICKLE1, PKDCC, LOXL3,
KHDRBS1, PTK7, ATP2C1, ARNT2, LRRC8A, BARD1, RUNX1, THSD4, FSTL1, DLGAP5, POLK, ADAMTSL4, SHROOM3, HNRNPK, MASP1, ZFPM2, CD4, SYNCRIP, MUC1, MXRA5, FMO3, TGM2, TGFBR2, KCTD16, PRR11,
ACTN2, MYL12A, IFIH1, WDR1, ATP5F1E, IFI6, ENTHD1, MACF1, CTHRC1, NFATC4, CDH2, PDLIM5, STMN1, CAP1, CPPED1, ZWILCH, CREB3L2, PPP1R12A, ZHX1, CFB, KLHL42, TRIM62, IFI27, RHOJ, P4HA1,
ROCK1, CCBE1, LOX, LOXL2, LMNB2, COL11A1, CAMK2N1, POSTN, AURKB, TENM4, CALD1, PDLIM7, TBCB, SH2D4A, PIEZO1, NEIL3, CHD4, ACSL4, DNAJC22, CYTH3, TNFSF4, PPIA, TPI1, ADAMTS12, GTF2I,
DENND1B, ACSS2, EGLN1, LRRC15, ACOT2, C8orf58, PPP1R13L, CCL7, ADAMTS15, RRAGA, FLNA, FUT4, PRSS12, RACGAP1, MCAM, FKBP1A, DIP2B, CACHD1, ANP32E, VDAC1, KRT81, SLFN12, PTBP1, TFRC, NMI,
TRERF1, SLC44A1, TNFAIP3, KCNH1, MYO7B, VCAN, PRUNE2, FABP5, GLIPR1, SV2A
